# CRCGN016_MCF10A.TP53.M_24H:N07

Organism: Homo sapiens
Source: Harmonizome dataset Carcinogenome Chemical Perturbation Carcinogenicity Signatures
Set type: small molecule perturbation
Association: gene-small molecule perturbation associations by differential expression of gene following small molecule perturbation
Measurement: gene expression by L1000 assay

nitrofural 97.8 um perturbation at 24 h in MCF10A.TP53.M (Carcinogenome)

Increased expression (128):
PEX11A, DHRS2, RNMT, COMP, COL11A1, AGR2, FBXO3, TGFB3, CADM1, MBNL3, TOMM34, LAMTOR3, GUCY1B1, SNAP25, AP3M2, ADAM9, ENOPH1, RNF103-CHMP3, LIPT1, FBXO34, SECISBP2, MMP2, CCDC25, CEP192, METTL18,
CCP110, DPM1, SPIN2B, GPN1, TIMP2, RLN2, DAZL, ACTR3B, PKIA, DET1, DDN, DHX35, COPS4, UBXN8, MCFD2, TAF5L, PHOSPHO2-KLHL23, ZNF260, GTF2B, TRAPPC11, GET1, AGK, NID2, EXTL2, TMEM50A,
OMD, TRMT11, VPS33B, LYRM1, DPYD, METTL4, DSG2, HS2ST1, DNAJC24, UBR7, XIAP, GLOD4, ZNF518A, NUP54, PDGFRL, DYNC2LI1, STXBP3, PDLIM3, STEAP1, NFIL3, FUBP3, FIRRM, EBAG9, MSANTD2, TEX30,
SPANXB1, SETD6, ZNF514, MEAF6, ERMAP, TDRD12, ARHGEF26, AIRIM, TIMM8A, HERC1, ELF2, ATMIN, PLS1, SUV39H2, THAP10, DPH2, CPED1, LPIN2, COIL, ZNF23, THNSL1, THUMPD1, CRIPT, GABRA1, ASTN1,
RAP2C, MATCAP2, NANOS3, TIPRL, CRNKL1, DENND4A, GHR, SPRY1, LRRC40, TTI1, MAD2L1, CD58, SDHAF3, CILK1, TOPBP1, BBS10, TZMP1, TM2D1, H2AJ, USPL1, BCAP29, PHF14, ATP2C1, RHOBTB1, POT1,
TPO, TBPL1, SNX4

Decreased expression (145):
- TUBA4A (tubulin alpha 4a)
- KRT14 (keratin 14)
- RNF167 (ring finger protein 167)
- POLR2I (RNA polymerase II subunit I)
- PFN1 (profilin 1)
- HSPB1 (heat shock protein family B (small) member 1)
- COTL1 (coactosin like F-actin binding protein 1)
- PLOD3 (procollagen-lysine,2-oxoglutarate 5-dioxygenase 3)
- ARFIP2 (ARF interacting protein 2)
- CD81 (CD81 molecule)
- CHMP4B (charged multivesicular body protein 4B)
- NFKBIA (NFKB inhibitor alpha)
- DDIT4 (DNA damage inducible transcript 4)
- MT1X (metallothionein 1X)
- HSD17B10 (hydroxysteroid 17-beta dehydrogenase 10)
- TWF2 (twinfilin actin binding protein 2)
- ETFB (electron transfer flavoprotein subunit beta)
- GNAI2 (G protein subunit alpha i2)
- PUF60 (poly(U) binding splicing factor 60)
- TKT (transketolase)
- CDK2AP2 (cyclin dependent kinase 2 associated protein 2)
- POLD4 (DNA polymerase delta 4, accessory subunit)
- FABP5 (fatty acid binding protein 5)
- ANXA2 (annexin A2)
- GFUS (GDP-L-fucose synthase)
- ECH1 (enoyl-CoA hydratase 1)
- DDB2 (damage specific DNA binding protein 2)
- ADGRE5 (adhesion G protein-coupled receptor E5)
- SMARCD2 (SWI/SNF related BAF chromatin remodeling complex subunit D2)
- MSN (moesin)
- SLC7A5 (solute carrier family 7 member 5)
- FPGS (folylpolyglutamate synthase)
- STUB1 (STIP1 homology and U-box containing protein 1)
- AP2M1 (adaptor related protein complex 2 subunit mu 1)
- AKT1 (AKT serine/threonine kinase 1)
- PGAM4 (phosphoglycerate mutase family member 4)
- PSMD2 (proteasome 26S subunit ubiquitin receptor, non-ATPase 2)
- C1QBP (complement C1q binding protein)
- G3BP1 (G3BP stress granule assembly factor 1)
- INTS3 (integrator complex subunit 3)
- PAFAH1B3 (platelet activating factor acetylhydrolase 1b catalytic subunit 3)
- MRPL30 (mitochondrial ribosomal protein L30)
- CDCA4 (cell division cycle associated 4)
- BCKDK (branched chain keto acid dehydrogenase kinase)
- CABIN1 (calcineurin binding protein 1)
- TOMM40 (translocase of outer mitochondrial membrane 40)
- EXOSC4 (exosome component 4)
- CCDC86 (coiled-coil domain containing 86)
- RBM42 (RNA binding motif protein 42)
- SORBS3 (sorbin and SH3 domain containing 3)
- CSK (C-terminal Src kinase)
- PNKP (polynucleotide kinase 3'-phosphatase)
- MRPL12 (mitochondrial ribosomal protein L12)
- RPS6KB2 (ribosomal protein S6 kinase B2)
- SLC25A11 (solute carrier family 25 member 11)
- PSME2 (proteasome activator subunit 2)
- TNIP1 (TNFAIP3 interacting protein 1)
- PLCB3 (phospholipase C beta 3)
- LRP10 (LDL receptor related protein 10)
- ATP6V0B (ATPase H+ transporting V0 subunit b)
- NUCB1 (nucleobindin 1)
- BRMS1L (BRMS1 like transcriptional repressor)
- EMC9 (ER membrane protein complex subunit 9)
- USF2 (upstream transcription factor 2, c-fos interacting)
- NAP1L4 (nucleosome assembly protein 1 like 4)
- LOC112694756 (uncharaterized LOC112694756)
- CEBPA (CCAAT enhancer binding protein alpha)
- MT2A (metallothionein 2A)
- OXA1L (OXA1L mitochondrial inner membrane insertase)
- ABCF3 (ATP binding cassette subfamily F member 3)
- HSPD1 (heat shock protein family D (Hsp60) member 1)
- PLK1 (polo like kinase 1)
- ARL6IP4 (ARF like GTPase 6 interacting protein 4)
- GRINA (glutamate ionotropic receptor NMDA type subunit associated protein 1)
- ACTN4 (actinin alpha 4)
- PMVK (phosphomevalonate kinase)
- ATP5F1D (ATP synthase F1 subunit delta)
- COX8A (cytochrome c oxidase subunit 8A)
- PPP2R1A (protein phosphatase 2 scaffold subunit Aalpha)
- DDB1 (damage specific DNA binding protein 1)
- MRPS2 (mitochondrial ribosomal protein S2)
- GYS1 (glycogen synthase 1)
- CAPNS1 (calpain small subunit 1)
- MRPS16 (mitochondrial ribosomal protein S16)
- GMPPB (GDP-mannose pyrophosphorylase B)
- MVP (major vault protein)
- PIH1D1 (PIH1 domain containing 1)
- CASZ1 (castor zinc finger 1)
- REXO2 (RNA exonuclease 2)
- PITPNM1 (phosphatidylinositol transfer protein membrane associated 1)
- CALR (calreticulin)
- NHP2 (NHP2 ribonucleoprotein)
- ILK (integrin linked kinase)
- AMDHD2 (amidohydrolase domain containing 2)
- MICALL1 (MICAL like 1)
- NUDC (nuclear distribution C, dynein complex regulator)
- SDHB (succinate dehydrogenase complex iron sulfur subunit B)
- IRF3 (interferon regulatory factor 3)
- FARSA (phenylalanyl-tRNA synthetase subunit alpha)
- TMED9 (transmembrane p24 trafficking protein 9)
- HNRNPAB (heterogeneous nuclear ribonucleoprotein A/B)
- GSTP1 (glutathione S-transferase pi 1)
- VAT1 (vesicle amine transport 1)
- BAX (BCL2 associated X, apoptosis regulator)
- NAA10 (N-alpha-acetyltransferase 10, NatA catalytic subunit)
- PRPF19 (pre-mRNA processing factor 19)
- DOHH (deoxyhypusine hydroxylase)
- ERCC2 (ERCC excision repair 2, TFIIH core complex helicase subunit)
- EFNA3 (ephrin A3)
- RANGAP1 (Ran GTPase activating protein 1)
- MYBBP1A (MYB binding protein 1a)
- ATOX1 (antioxidant 1 copper chaperone)
- SMARCB1 (SWI/SNF related BAF chromatin remodeling complex subunit B1)
- BASP1 (brain abundant membrane attached signal protein 1)
- P4HB (prolyl 4-hydroxylase subunit beta)
- PTBP1 (polypyrimidine tract binding protein 1)
- POLR2L (RNA polymerase II, I and III subunit L)
- CNN2 (calponin 2)
- CUEDC2 (CUE domain containing 2)
- TSPO (translocator protein)
- EIF4G1 (eukaryotic translation initiation factor 4 gamma 1)
- RNF126 (ring finger protein 126)
- CTDSP1 (CTD small phosphatase 1)
- CIRBP (cold inducible RNA binding protein)
- OGDH (oxoglutarate dehydrogenase)
- NT5C (5', 3'-nucleotidase, cytosolic)
- CLTB (clathrin light chain B)
- ARMC6 (armadillo repeat containing 6)
- PRRC2A (proline rich coiled-coil 2A)
- PTGES2 (prostaglandin E synthase 2)
- CLPTM1 (CLPTM1 regulator of GABA type A receptor forward trafficking)
- MAPKAPK2 (MAPK activated protein kinase 2)
- LTBR (lymphotoxin beta receptor)
- MZT2B (mitotic spindle organizing protein 2B)
- UBA1 (ubiquitin like modifier activating enzyme 1)
- PPP1R14B (protein phosphatase 1 regulatory inhibitor subunit 14B)
- AP2S1 (adaptor related protein complex 2 subunit sigma 1)
- HRAS (HRas proto-oncogene, GTPase)
- PACSIN2 (protein kinase C and casein kinase substrate in neurons 2)
- POLR2E (RNA polymerase II, I and III subunit E)
- GRN (granulin precursor)
- SCARB1 (scavenger receptor class B member 1)
- TRIM28 (tripartite motif containing 28)
- GPS1 (G protein pathway suppressor 1)
- NCLN (nicalin)
